Organism: Homo sapiens
Source: Harmonizome dataset Tahoe Therapeutics Tahoe 100M Perturbation Atlas
Set type: drug perturbation
Association: gene-drug perturbation associations by differential expression of gene following drug perturbation
Measurement: gene expression by RNA-seq

Increased expression (100):
COL6A3, IGFBP3, HSP90B1, AKAP12, GAPDH, AHNAK, ASPH, MKI67, PLOD2, HSPA5, DST, HSP90AB1, ITGA2, CANX, CENPF, NDRG1, RPS6, GOLGB1, MYH9, CD44, MACF1, TOP2A, NFE2L1, APP, RPS8,
TIMP3, NPM1, HSPA8, VEGFA, ANKRD11, STC1, YWHAE, WWTR1, ANXA2, TPM3, B2M, SFTPA2, EEF1A1, SPTBN1, HNRNPA2B1, MAP4K4, YBX1, HNRNPU, KTN1, ENO1, PRELID2, PPP1R15A, PDIA4, CALR, H1-4,
CALM2, P4HA1, LAMC1, SERPINE1, TXNIP, ERRFI1, PHF3, BNIP3, PTPRD, HSPA9, JUN, COL4A1, INHBA, DCBLD2, P4HA2, RPL3, MT2A, CALN1, GOLGA4, PKM, ITGB1, SMC4, LOXL2, HDAC9, PDIA3,
FAM13A, RACK1, PRRC2C, YWHAZ, RPS2, TPX2, KYNU, CLTC, LIMS1, SEMA3A, ATRX, VCL, EIF4B, GLG1, APLP2, OGA, EMP1, DNAJC5, PALM2AKAP2, IFIT2, ELL2, RBM39, RPL4, NAMPT, HDLBP

Decreased expression (100):
- NALF1 (NALCN channel auxiliary factor 1)
- TMSB10 (thymosin beta 10)
- GRB10 (growth factor receptor bound protein 10)
- POTEF (POTE ankyrin domain family member F)
- IGF2 (insulin like growth factor 2)
- KCNMA1 (potassium calcium-activated channel subfamily M alpha 1)
- SEMA5A (semaphorin 5A)
- HMGA1 (high mobility group AT-hook 1)
- ACTG1 (actin gamma 1)
- TNS3 (tensin 3)
- EDIL3 (EGF like and discoidin domains 3)
- CALD1 (caldesmon 1)
- NAV3 (neuron navigator 3)
- CYB5R3 (cytochrome b5 reductase 3)
- NAV1 (neuron navigator 1)
- S100A6 (S100 calcium binding protein A6)
- EGFR (epidermal growth factor receptor)
- PTK2 (protein tyrosine kinase 2)
- SPARC (secreted protein acidic and cysteine rich)
- LYPD6B (LY6/PLAUR domain containing 6B)
- RABGEF1 (RAB guanine nucleotide exchange factor 1)
- RAB7A (RAB7A, member RAS oncogene family)
- TENM3 (teneurin transmembrane protein 3)
- KCNQ5 (potassium voltage-gated channel subfamily Q member 5)
- TUBA1C (tubulin alpha 1c)
- TUBA1B (tubulin alpha 1b)
- RBMS3 (RNA binding motif single stranded interacting protein 3)
- CTSD (cathepsin D)
- CCND1 (cyclin D1)
- CD151 (CD151 molecule (Raph blood group))
- SBF2 (SET binding factor 2)
- TTYH3 (tweety family member 3)
- SOX5 (SRY-box transcription factor 5)
- SH3BGRL3 (SH3 domain binding glutamate rich protein like 3)
- SLC7A5 (solute carrier family 7 member 5)
- IQCJ-SCHIP1 (IQCJ-SCHIP1 readthrough)
- PSD3 (pleckstrin and Sec7 domain containing 3)
- TPST1 (tyrosylprotein sulfotransferase 1)
- SERPINE2 (serpin family E member 2)
- NAV2 (neuron navigator 2)
- COMMD10 (COMM domain containing 10)
- AGRN (agrin)
- TIMP2 (TIMP metallopeptidase inhibitor 2)
- SCMH1 (Scm polycomb group protein homolog 1)
- CXCL8 (C-X-C motif chemokine ligand 8)
- HILPDA (hypoxia inducible lipid droplet associated)
- CLMP (CXADR like cell adhesion molecule)
- HSPG2 (heparan sulfate proteoglycan 2)
- TGFBI (transforming growth factor beta induced)
- MTHFD1L (methylenetetrahydrofolate dehydrogenase (NADP+ dependent) 1 like)
- GPC6 (glypican 6)
- KDELR2 (KDEL endoplasmic reticulum protein retention receptor 2)
- TAPBP (TAP binding protein)
- DTNA (dystrobrevin alpha)
- SPDYA (speedy/RINGO cell cycle regulator family member A)
- RBMS1 (RNA binding motif single stranded interacting protein 1)
- CAPNS1 (calpain small subunit 1)
- ROBO2 (roundabout guidance receptor 2)
- RPS24 (ribosomal protein S24)
- VDAC1 (voltage dependent anion channel 1)
- KPNB1 (karyopherin subunit beta 1)
- RPL27A (ribosomal protein L27a)
- ZNF804A (zinc finger protein 804A)
- PTPRG (protein tyrosine phosphatase receptor type G)
- TMEM165 (transmembrane protein 165)
- NAALADL2 (N-acetylated alpha-linked acidic dipeptidase like 2)
- CSNK1E (casein kinase 1 epsilon)
- SLC25A37 (solute carrier family 25 member 37)
- CKAP4 (cytoskeleton associated protein 4)
- TMEM158 (transmembrane protein 158)
- PLEKHA5 (pleckstrin homology domain containing A5)
- SLC25A6 (solute carrier family 25 member 6)
- ASNS (asparagine synthetase (glutamine-hydrolyzing))
- AOAH (acyloxyacyl hydrolase)
- ZBTB20 (zinc finger and BTB domain containing 20)
- PDE4D (phosphodiesterase 4D)
- AXL (AXL receptor tyrosine kinase)
- DIAPH3 (diaphanous related formin 3)
- PHACTR4 (phosphatase and actin regulator 4)
- IL7R (interleukin 7 receptor)
- BIRC6 (baculoviral IAP repeat containing 6)
- CHCHD2 (coiled-coil-helix-coiled-coil-helix domain containing 2)
- ATN1 (atrophin 1)
- SCLT1 (sodium channel and clathrin linker 1)
- PRR16 (proline rich 16)
- FTH1 (ferritin heavy chain 1)
- RPS6KC1 (ribosomal protein S6 kinase C1)
- CCDC91 (coiled-coil domain containing 91)
- IARS1 (isoleucyl-tRNA synthetase 1)
- AP1G1 (adaptor related protein complex 1 subunit gamma 1)
- ERLEC1 (endoplasmic reticulum lectin 1)
- CDK14 (cyclin dependent kinase 14)
- CAMTA1 (calmodulin binding transcription activator 1)
- LRP1B (LDL receptor related protein 1B)
- OLA1 (Obg like ATPase 1)
- PTP4A2 (protein tyrosine phosphatase 4A2)
- UBE2V1 (ubiquitin conjugating enzyme E2 V1)
- ZBTB7A (zinc finger and BTB domain containing 7A)
- ZDHHC17 (zDHHC palmitoyltransferase 17)
- SCFD1 (sec1 family domain containing 1)

Set: Pasireotide (acetate)_H4
Pasireotide (acetate) perturbation in H4 cell line (Tahoe Therapeutics)
